Organism: Homo sapiens
Source: Enrichr library LINCS L1000 Chem Pert
Set type: genes differentially expressed after treatment with a drug or compound
Resource: https://clue.io/

Up-regulated or higher (47):
CEACAM7 CH25H BSPRY ABCA1 DICER1 PRB1 CLN3 CASP8 BLK FEZ2 POLG2 CDHR1 STIMATE PHGDH DVL1 FNBP1 MELK HSP90B1 HNF4A UBE3B FBXO9 HFE GRID2 CNDP2 NREP
EML3 CENPC COL19A1 CLU H3C11 HLTF CBL CNTN1 EP300 HSPH1 DENR PPARG RBM15B EIF1AX CGREF1 ANKRD12 ZNF586 ERLIN1 CD81 ATG4B COL11A2 CASKIN2

Down-regulated or lower (31):
ACSBG1 ADAMTS7 ADRA1A CAD CALU CD4 CEP290 CFLAR CHMP6 DYRK1B EED GABBR2 IFNA14 IL16 IL1B KLHL23 L1CAM MAPK13 NOTCH1 NR0B1 NR0B2 RECK TANC2 XK ZNF839
ZNF84 ZNF93 ZNRF4 ZP2 ZRSR2 ZZEF1

Gene list: CPC014 VCAP 6H-BRD-K91701654-10.0
